# PGC1alpha_DEPLETION_GDS4989_283_human_A375P melanoma cells

Organism: Homo sapiens
Source: Harmonizome dataset GEO Signatures of Differentially Expressed Genes for Gene Perturbations
Set type: gene perturbation
Association: gene-gene associations by differential expression of gene A following perturbation of gene B
Measurement: gene expression by microarray

Increased expression (284):
ABCA8, ABCB11, ABHD8, ABLIM3, ACBD4, ACTL7B, ADAM12, ADGRF1, AEN, AGBL3, AK4, AKIRIN2, ALDH1A3, AMIGO2, ANGPT2, ANGPTL4, ANKH, ANKRD1, ANXA1, ANXA4, AP3D1, AP3S2, APOD, ARHGAP44, ARHGEF40,
ARSF, ART3, ASAP3, ATF4, ATP6V0A4, ATXN1, BDNF, BMP2, BNIP3, BST1, BUB3, CACNB1, CCL20, CD55, CD96, CDC42BPB, CDCP1, CDH19, CDH4, CDK6, CEMIP2, CHD9, CHRDL1, CHST2, CHST7,
COL4A1, COL4A4, COL5A3, CORIN, CORO2B, CPN1, CPSF1, CSF3R, CSPG4, CTDP1, DDIT4, DENND1A, DNM1L, DOCK4, EFNB3, EGR1, EML3, EMP1, EXOSC4, EXPH5, F2R, F8, FAM234B, FAP, FCER1G,
FGF13, FKBP10, FLRT3, FNDC3B, FOXF1, FST, FUT8, FZD1, GALK1, GDNF, GEM, GOSR1, GRAMD1B, GSTO1, GTF3C1, HAPLN1, HEG1, HEMK2, HIRIP3, HSD17B8, HUWE1, IER3, IFNA5, IFNAR2, IFNGR2,
IGFBP5, IL10, IL11, IL7R, INHBA, INPP5K, INSRR, IPO5, ITGA10, ITGA3, ITGA5, ITGB3, ITGB5, ITIH5, KCNMA1, KCNN4, KDM3A, KIAA0040, KIF21B, KIF5C, KIFAP3, KLF4, KLF7, KLHL9, KLRB1,
LAMA3, LARP6, LIF, LILRB5, LOC79160, LRCH4, LRRC37A3, LSP1, LTBP1, LTBP3, LXN, METTL5, MFAP2, MMP1, MMP11, MMP17, MNDA, MR1, MT1F, MT1H, MT1HL1, MT1X, MT2A, MTMR10, MUC4,
MYL10, NAMPT, NANOG, NBEA, NDRG1, NECAB2, NEK2, NEUROD4, NFE2L3, NFKBIL1, NGF, NOX1, NPPC, NR3C2, NR4A2, NRCAM, NRIP3, NRP1, NSD2, NT5E, NTM, OLFML3, P3H2, P4HA1, P4HA2,
PADI2, PAPSS2, PCDHGA3, PCOLCE, PCYOX1L, PDCD2, PDCD4, PDGFD, PDGFRL, PDK1, PDZD2, PGK2, PHF21A, PLAG1, PLAUR, PMEPA1, PRB4, PRR5L, PRSS23, PSD, PSMD7, PTGES, RAB31, RBM38, RERGL,
RFTN1, RGS2, RGS20, RHCG, RHOC, RIN3, RNF128, RNGTT, ROCK2, RPS13, RPS6KC1, S100A13, SAR1B, SCRG1, SEC14L5, SEL1L3, SEMA3A, SERPINE1, SFRP1, SIGLEC5, SIGMAR1, SLC12A5, SLC12A8, SLC16A4, SLC19A3,
SLC22A4, SLC24A2, SLC28A1, SLC2A10, SLC41A3, SLC4A10, SLC6A7, SMAD7, SMAGP, SMARCB1, SORBS2, SORL1, SPAG4, SPRY1, SRP72, ST3GAL5, ST8SIA5, STAMBPL1, STC1, STON1, STX1A, SUSD5, SYT1, TACR1, TENT5C,
TFPI2, TGFA, TGFBI, TM9SF4, TMEM158, TMEM45A, TMEM47, TNFAIP6, TNFSF13, TOX, TRAM1, TRHDE, TRPV4, TUBB2B, TULP3, TXNL4A, UBAP1, UBC, UGT2B15, ULBP2, VEZT, VLDLR, XYLT1, YY2, ZBTB35,
ZEB1, ZFHX4, ZFP36L2, ZFR2, ZNF287, ZNF354A, ZNF410, ZNF592, ZYX

Decreased expression (191):
ABCC4, ABCG5, ACTB, ACTL7A, ADGB, ADGRL3, AIF1, AKIRIN1, ANGPTL7, APBA2, ASPA, ATXN3L, BCL2L14, BEST1, BEST2, BICDL1, BICRA, CA8, CACNG4, CAPN3, CCN3, CCT8, CD7, CD84, CHGB,
CHL1, CHRM5, CIC, CITED1, CKB, COQ6, COX10, CPNE7, CREBL2, CTSL, CYP2B6, CYP51A1, DCAF11, DCT, DDX17, DDX18, DDX3Y, DDX46, DKK1, DNM2, DSN1, EFHD2, EIF2AK2, EIF4H, ELP5,
ENO2, ERCC8, ESRP1, ETNPPL, FADS3, FAM120C, FASTKD1, FGF16, GALNT3, GGCX, GLRX5, GNPDA1, GOT1, GPAA1, GSDMB, GSTM4, GSTM5, GYG2, GYS1, GZMB, H2AC16, HAND1, HARS1, HEBP1, HMOX1,
HPGD, ID2, ID3, IDH3A, IDUA, IFI16, IL24, INSL6, ITGB7, KAT2B, KCND3, KCNJ15, KCNN2, KRT35, KRTAP5-9, LIG1, LPP, LRFN3, LRPPRC, LY96, MAP7D3, MBIP, MEAF6, METRN, MMACHC,
MRS2, MYC, MYEF2, MYLK, N4BP3, NEK9, NGRN, NOC2L, NOL3, NPM3, NPPB, NR0B1, NUP62, OBP2A, OGFOD2, OR2H1, OR7A10, PARK7, PEG3, PEX19, PIR, PLCG2, POF1B, POP4, PPARGC1A,
PPIF, PPM1H, PPP1R26, PPP4R1, PRDM16, PRDX3, PSAP, PSMB2, PTGER3, PTMA, RAB11A, RBCK1, RBM22, RCVRN, RDH14, RNF38, ROPN1B, RPL27, RPS6KA2, RRAGD, RYR1, SCN2B, SERINC5, SFRP5, SHTN1,
SLAMF7, SLC35F5, SLC5A4, SLC6A5, SLCO1A2, SLCO4A1, SMS, SP140L, SP4, ST6GALNAC5, STX3, SUMO4, SYT5, TACR3, TAGLN, TBL1Y, TFAM, TIMCC, TMA16, TMBIM6, TMED7, TMEM92-AS1, TNFRSF14, TNK1, TPK1,
TRPC6, TUBB4A, TUBBP5, UBE2NL, ULBP1, VANGL1, VEGFD, VPREB3, VPS33A, VPS4B, ZC3H14, ZC3H15, ZFHX2, ZMYM3, ZNF415, ZNF721

Study: GDS4989
Link: http://www.ncbi.nlm.nih.gov/geo/query/acc.cgi?acc=GDS4989
